BRD-K23875128_Rho kinase inhibitor III [rockout]_H1299_6.0_h_10.0_um
Homo sapiens, Harmonizome dataset LINCS L1000 CMAP Signatures of Differentially Expressed Genes for Small Molecules

Set type: small molecule perturbation
Association: gene-small molecule associations by differential expression of gene following small molecule perturbation
Measurement: gene expression by L1000 assay

Increased expression (55):
- TMEFF1 (transmembrane protein with EGF like and two follistatin like domains 1)
- HLA-G (major histocompatibility complex, class I, G)
- HLA-C (major histocompatibility complex, class I, C)
- C1orf174 (chromosome 1 open reading frame 174)
- ALB (albumin)
- AMIGO2 (adhesion molecule with Ig like domain 2)
- FN1 (fibronectin 1)
- TRIM2 (tripartite motif containing 2)
- GALNT12 (polypeptide N-acetylgalactosaminyltransferase 12)
- ENO1 (enolase 1)
- GREM1 (gremlin 1, DAN family BMP antagonist)
- CLCA4 (chloride channel accessory 4)
- LOX (lysyl oxidase)
- RGCC (regulator of cell cycle)
- YWHAE (tyrosine 3-monooxygenase/tryptophan 5-monooxygenase activation protein epsilon)
- COMP (cartilage oligomeric matrix protein)
- HLA-F (major histocompatibility complex, class I, F)
- ID3 (inhibitor of DNA binding 3)
- LRRC15 (leucine rich repeat containing 15)
- 1060P11.3
- KRT7 (keratin 7)
- SLC35F2 (solute carrier family 35 member F2)
- SRI (sorcin)
- CLDN3 (claudin 3)
- HLA-E (major histocompatibility complex, class I, E)
- HAPLN1 (hyaluronan and proteoglycan link protein 1)
- CD9 (CD9 molecule)
- NRN1 (neuritin 1)
- SAT1 (spermidine/spermine N1-acetyltransferase 1)
- TSPAN7 (tetraspanin 7)
- LBH (LBH regulator of Wnt signaling pathway)
- SYNJ2 (synaptojanin 2)
- CALR (calreticulin)
- CLCA1 (chloride channel accessory 1)
- MTUS1 (microtubule associated scaffold protein 1)
- XIST (X inactive specific transcript)
- CREG1 (cellular repressor of E1A stimulated genes 1)
- KRT8 (keratin 8)
- CEP104 (centrosomal protein 104)
- CAV1 (caveolin 1)
- DFFB (DNA fragmentation factor subunit beta)
- FABP1 (fatty acid binding protein 1)
- KRT18 (keratin 18)
- ISG15 (ISG15 ubiquitin like modifier)
- NR3C2 (nuclear receptor subfamily 3 group C member 2)
- ALDH5A1 (aldehyde dehydrogenase 5 family member A1)
- EMP1 (epithelial membrane protein 1)
- SPINK1 (serine peptidase inhibitor Kazal type 1)
- FAM3C (FAM3 metabolism regulating signaling molecule C)
- PRDX1 (peroxiredoxin 1)
- HSD17B2 (hydroxysteroid 17-beta dehydrogenase 2)
- CLDN7 (claudin 7)
- FABP4 (fatty acid binding protein 4)
- HLA-B (major histocompatibility complex, class I, B)
- PTGS2 (prostaglandin-endoperoxide synthase 2)

Decreased expression (104):
ADA2 KLK11 ADD3 ANGPT1 DPYSL2 CXCL1 NEFL CTTN PYCARD EIF5A EDNRA IGHM TNFAIP2 FBN2 BASP1 GPM6B PDZK1IP1 IGHD CLEC7A IER3 TAX1BP3 VLDLR CD36 RPS11 INAVA
ROBO1 NTS RNASE6 S100A12 UBE2I HSPB8 SLC7A7 S100P ABCC4 STUB1 NR2F2 MAF MAFB TENT5A SNRNP25 CBLB RARRES1 MSMB COCH PLXNC1 NELL2 CDC42EP4 CYP1B1 PGLS CALML5
TFAP2A RET LPAR6 SOD3 SOX9 CFD NEFH WASHC4 HMGCS1 RBPMS CCDC86 SLPI EIF3B TARP CTBP2 COL4A3 FLRT3 RCBTB2 ZIC1 LY86 ACP3 CXCL6 PLBD1 NME4 GUSB
SNX13 DLK1 AMMECR1 TIMP4 TCN1 TOB2 IER5 LGR4 IFI30 MAP7 CD79A SRRM2 NEBL MAP3K5 GGT1 KAZN FXYD2 ANXA6 QPCT P3H2 CXCL14 CRISPLD2 TBL1X AZGP1 CHST2
PLCB4 H1-0 VCAN SFRP1
